# Pentamidine (isethionate)_NCI-H596

Organism: Homo sapiens
Source: Harmonizome dataset Tahoe Therapeutics Tahoe 100M Perturbation Atlas
Set type: drug perturbation
Association: gene-drug perturbation associations by differential expression of gene following drug perturbation
Measurement: gene expression by RNA-seq

Pentamidine (isethionate) perturbation in NCI-H596 cell line (Tahoe Therapeutics)

Increased expression (89):
COL5A2, SERPINE1, MACF1, UBE2D3, VMP1, HSP90AB1, P4HA1, ERO1A, CCNI, PRKG1, EXT1, PLOD2, PRRC2C, NFAT5, BIRC6, PAN3, PDE4D, MYOF, NAP1L1, KMT2C, GOLGA4, SLC2A3, EFNA5, EEF2, PTK2,
PKM, FLNB, USP34, HDLBP, RUNX1, SLIT2, DSCAM, RPL35A, PDE3A, ASPH, ERBB4, AGAP1, GPC6, RPS19, CALR, TPT1, CUX1, VCL, RBM25, CDH13, AKAP12, DLG1, ARHGEF12, ASAP1, CD55,
FMNL2, EZR, RPL37, ADAM10, NALF1, RABGEF1, LOC112694756, ADAMTS12, HSP90AA1, ITGB1, RPL26, NAV2, COL5A1, WDFY3, COL6A1, MYCBP2, LPP, CALM1, WAC, TIMP3, PITPNC1, RPL19, ESYT2, DOCK5, LMO7,
PDLIM5, MAML3, PGK1, EGFR, SEC31A, IGFBP3, GBE1, DST, NR3C1, LDHA, ATRX, ACTN4, NKD1, SRPK2

Decreased expression (86):
- FN1 (fibronectin 1)
- TMSB10 (thymosin beta 10)
- UBC (ubiquitin C)
- MCL1 (MCL1 apoptosis regulator, BCL2 family member)
- GAPDH (glyceraldehyde-3-phosphate dehydrogenase)
- PTMA (prothymosin alpha)
- RPS27A (ribosomal protein S27a)
- TRIO (trio Rho guanine nucleotide exchange factor)
- FNDC3B (fibronectin type III domain containing 3B)
- HNRNPA2B1 (heterogeneous nuclear ribonucleoprotein A2/B1)
- HMGA2 (high mobility group AT-hook 2)
- ATP2B1 (ATPase plasma membrane Ca2+ transporting 1)
- CXCL8 (C-X-C motif chemokine ligand 8)
- ANKHD1 (ankyrin repeat and KH domain containing 1)
- PRKCA (protein kinase C alpha)
- HSPA5 (heat shock protein family A (Hsp70) member 5)
- PARD3 (par-3 family cell polarity regulator)
- ENO1 (enolase 1)
- KANSL1 (KAT8 regulatory NSL complex subunit 1)
- ARID2 (AT-rich interaction domain 2)
- MT2A (metallothionein 2A)
- LIMS1 (LIM zinc finger domain containing 1)
- SMYD3 (SET and MYND domain containing 3)
- ADAMTS6 (ADAM metallopeptidase with thrombospondin type 1 motif 6)
- THSD4 (thrombospondin type 1 domain containing 4)
- RPS6 (ribosomal protein S6)
- RBPJ (recombination signal binding protein for immunoglobulin kappa J region)
- WSB1 (WD repeat and SOCS box containing 1)
- NAMPT (nicotinamide phosphoribosyltransferase)
- MED13L (mediator complex subunit 13L)
- PSD3 (pleckstrin and Sec7 domain containing 3)
- MYO1E (myosin IE)
- RPL23 (ribosomal protein L23)
- PDE10A (phosphodiesterase 10A)
- ZBTB20 (zinc finger and BTB domain containing 20)
- GPHN (gephyrin)
- INHBA (inhibin subunit beta A)
- NDRG1 (N-myc downstream regulated 1)
- IMMP2L (inner mitochondrial membrane peptidase subunit 2)
- RPL31 (ribosomal protein L31)
- TMTC2 (transmembrane O-mannosyltransferase targeting cadherins 2)
- DPP10 (dipeptidyl peptidase like 10)
- MYH9 (myosin heavy chain 9)
- SLTM (SAFB like transcription modulator)
- NUP58 (nucleoporin 58)
- ITGA6 (integrin subunit alpha 6)
- PABPC1 (poly(A) binding protein cytoplasmic 1)
- MAP4K4 (mitogen-activated protein kinase kinase kinase kinase 4)
- MYO10 (myosin X)
- RLF (RLF zinc finger)
- UBE2E2 (ubiquitin conjugating enzyme E2 E2)
- SEMA3A (semaphorin 3A)
- DOCK4 (dedicator of cytokinesis 4)
- COL6A3 (collagen type VI alpha 3 chain)
- EEF1D (eukaryotic translation elongation factor 1 delta)
- STC1 (stanniocalcin 1)
- IGF2 (insulin like growth factor 2)
- MMAB (metabolism of cobalamin associated B)
- POLR2A (RNA polymerase II subunit A)
- RPS3 (ribosomal protein S3)
- ZNF207 (zinc finger protein 207)
- ARID1B (AT-rich interaction domain 1B)
- DCBLD2 (discoidin, CUB and LCCL domain containing 2)
- RPS8 (ribosomal protein S8)
- HNRNPC (heterogeneous nuclear ribonucleoprotein C)
- SAMD4A (sterile alpha motif domain containing 4A)
- VIM (vimentin)
- SIPA1L3 (signal induced proliferation associated 1 like 3)
- SETD5 (SET domain containing 5)
- REV3L (REV3 like, DNA directed polymerase zeta catalytic subunit)
- ANXA2 (annexin A2)
- CADM2 (cell adhesion molecule 2)
- KCNQ5 (potassium voltage-gated channel subfamily Q member 5)
- RPS12 (ribosomal protein S12)
- ITGA2 (integrin subunit alpha 2)
- ADGRB3 (adhesion G protein-coupled receptor B3)
- B2M (beta-2-microglobulin)
- HSP90B1 (heat shock protein 90 beta family member 1)
- SRRM2 (serine/arginine repetitive matrix 2)
- JMJD1C (jumonji domain containing 1C)
- RPS25 (ribosomal protein S25)
- P4HB (prolyl 4-hydroxylase subunit beta)
- ANKRD12 (ankyrin repeat domain 12)
- RTN4 (reticulon 4)
- CD44 (CD44 molecule (IN blood group))
- ZNF292 (zinc finger protein 292)
